Gene list: CPC003 VCAP 24H-securinine-10.0
Species: Homo sapiens
Database: Enrichr library LINCS L1000 Chem Pert
Set type: genes differentially expressed after treatment with a drug or compound
Resource: https://clue.io/

Up-regulated or higher (58):
- ABCC6 (ATP binding cassette subfamily C member 6)
- AK2 (adenylate kinase 2)
- ALOX5AP (arachidonate 5-lipoxygenase activating protein)
- AMT (aminomethyltransferase)
- AMZ2 (archaelysin family metallopeptidase 2)
- ANKRA2 (ankyrin repeat family A member 2)
- APEH (acylaminoacyl-peptide hydrolase)
- APOC1 (apolipoprotein C1)
- ASCL1 (achaete-scute family bHLH transcription factor 1)
- ATN1 (atrophin 1)
- BEX4 (brain expressed X-linked 4)
- CAPRIN1 (cell cycle associated protein 1)
- CCHCR1 (coiled-coil alpha-helical rod protein 1)
- CEP104 (centrosomal protein 104)
- CETN1 (centrin 1)
- CHM (CHM Rab escort protein)
- CLCN7 (Cl-/H+ antiporter 7)
- CLN5 (CLN5 lysosomal BMP synthase)
- CYP2C9 (cytochrome P450 family 2 subfamily C member 9)
- CYP4B1 (cytochrome P450 family 4 subfamily B member 1)
- DBI (diazepam binding inhibitor, acyl-CoA binding protein)
- DTNA (dystrobrevin alpha)
- EPM2A (EPM2A glucan phosphatase, laforin)
- GJB3 (gap junction protein beta 3)
- GPR65 (G protein-coupled receptor 65)
- HNRNPA3 (heterogeneous nuclear ribonucleoprotein A3)
- INF2 (inverted formin 2)
- ITGA2 (integrin subunit alpha 2)
- ITPR1 (inositol 1,4,5-trisphosphate receptor type 1)
- JUN (Jun proto-oncogene, AP-1 transcription factor subunit)
- KIF18B (kinesin family member 18B)
- LOXL3 (lysyl oxidase like 3)
- LRP3 (LDL receptor related protein 3)
- LSM14A (LSM14A mRNA processing body assembly factor)
- MAMLD1 (mastermind like domain containing 1)
- MELK (maternal embryonic leucine zipper kinase)
- MLN (motilin)
- MYLK (myosin light chain kinase)
- NPRL2 (NPR2 like, GATOR1 complex subunit)
- NR4A3 (nuclear receptor subfamily 4 group A member 3)
- OGFRL1 (opioid growth factor receptor like 1)
- OTOF (otoferlin)
- PGAM1 (phosphoglycerate mutase 1)
- PHGDH (phosphoglycerate dehydrogenase)
- PKLR (pyruvate kinase L/R)
- PPP2R5D (protein phosphatase 2 regulatory subunit B'delta)
- RFC2 (replication factor C subunit 2)
- RPS6KB1 (ribosomal protein S6 kinase B1)
- SLC19A4P (solute carrier family 19 member 4, pseudogene)
- SOX11 (SRY-box transcription factor 11)
- STAT1 (signal transducer and activator of transcription 1)
- SYNGR3 (synaptogyrin 3)
- TBC1D1 (TBC1 domain family member 1)
- TBPL1 (TATA-box binding protein like 1)
- TFDP1 (transcription factor Dp-1)
- TMEM258 (transmembrane protein 258)
- WNT7A (Wnt family member 7A)
- XBP1 (X-box binding protein 1)

Down-regulated or lower (77):
- ABHD6 (abhydrolase domain containing 6, acylglycerol lipase)
- ACAT2 (acetyl-CoA acetyltransferase 2)
- ACKR4 (atypical chemokine receptor 4)
- AGER (advanced glycosylation end-product specific receptor)
- AKT3 (AKT serine/threonine kinase 3)
- AKTIP (AKT interacting protein)
- ALCAM (activated leukocyte cell adhesion molecule)
- ALG12 (ALG12 alpha-1,6-mannosyltransferase)
- ANAPC5 (anaphase promoting complex subunit 5)
- AOAH (acyloxyacyl hydrolase)
- APOC4 (apolipoprotein C4)
- APOE (apolipoprotein E)
- ARF1 (ARF GTPase 1)
- ARIH2 (ariadne RBR E3 ubiquitin protein ligase 2)
- ASGR2 (asialoglycoprotein receptor 2)
- ATP6V0C (ATPase H+ transporting V0 subunit c)
- BBLN (bublin coiled coil protein)
- BCAN (brevican)
- BCAT1 (branched chain amino acid transaminase 1)
- BRCA2 (BRCA2 DNA repair associated)
- CBX1 (chromobox 1)
- CCL5 (C-C motif chemokine ligand 5)
- CEP83 (centrosomal protein 83)
- CHRNA3 (cholinergic receptor nicotinic alpha 3 subunit)
- CHRNG (cholinergic receptor nicotinic gamma subunit)
- CLCNKB (chloride voltage-gated channel Kb)
- CLINT1 (clathrin interactor 1)
- COPB2 (coat protein complex I subunit beta 2)
- CSHL1 (chorionic somatomammotropin hormone like 1)
- DECR2 (2,4-dienoyl-CoA reductase 2)
- DENND3 (DENN domain containing 3)
- DLK2 (delta like non-canonical Notch ligand 2)
- DNAJC24 (DnaJ heat shock protein family (Hsp40) member C24)
- DOK4 (docking protein 4)
- DPT (dermatopontin)
- DUSP3 (dual specificity phosphatase 3)
- EEF1G (eukaryotic translation elongation factor 1 gamma)
- EHMT1 (euchromatic histone lysine methyltransferase 1)
- EPRS1 (glutamyl-prolyl-tRNA synthetase 1)
- ESR1 (estrogen receptor 1)
- ETF1 (eukaryotic translation termination factor 1)
- FANCI (FA complementation group I)
- FBLN1 (fibulin 1)
- FERMT2 (FERM domain containing kindlin 2)
- FUT9 (fucosyltransferase 9)
- FXR1 (FMR1 autosomal homolog 1)
- GABRA6 (gamma-aminobutyric acid type A receptor subunit alpha6)
- GABRP (gamma-aminobutyric acid type A receptor subunit pi)
- GABRR2 (gamma-aminobutyric acid type A receptor subunit rho2)
- GGA1 (golgi associated, gamma adaptin ear containing, ARF binding protein 1)
- GNA15 (G protein subunit alpha 15)
- GOLPH3 (golgi phosphoprotein 3)
- GYG2 (glycogenin 2)
- HLA-DMA (major histocompatibility complex, class II, DM alpha)
- IGFBP1 (insulin like growth factor binding protein 1)
- IGFBP2 (insulin like growth factor binding protein 2)
- IKBKB (inhibitor of nuclear factor kappa B kinase subunit beta)
- ILK (integrin linked kinase)
- ITFG2 (integrin alpha FG-GAP repeat containing 2)
- KAT7 (lysine acetyltransferase 7)
- KHDRBS3 (KH RNA binding domain containing, signal transduction associated 3)
- KIF22 (kinesin family member 22)
- KYAT3 (kynurenine aminotransferase 3)
- MAPRE3 (microtubule associated protein RP/EB family member 3)
- NIT1 (nitrilase 1)
- NOS3 (nitric oxide synthase 3)
- PAK4 (p21 (RAC1) activated kinase 4)
- PDPK1 (3-phosphoinositide dependent protein kinase 1)
- POLB (DNA polymerase beta)
- PRY (PTPN13 like Y-linked)
- RPS6KA1 (ribosomal protein S6 kinase A1)
- SEC63 (SEC63 protein translocation regulator)
- SPP1 (secreted phosphoprotein 1)
- TACC2 (transforming acidic coiled-coil containing protein 2)
- TGFB1 (transforming growth factor beta 1)
- TJP1 (tight junction protein 1)
- ZMYND11 (zinc finger MYND-type containing 11)
